# P2RY2 knockdown 96h HCC515

Organism: Homo sapiens
Source: Enrichr library L1000 Kinase and GPCR Perturbations
Set type: genes differentially expressed after knockdown, knockout, mutation or overexpression of the named gene
Resource: https://clue.io/

Up-regulated or higher (300):
AAK1, ACSBG1, ADARB1, ADORA3, AGGF1, AGL, ALPI, ANKFY1, ANKRD12, ANKRD13C-DT, ANP32CP, ANXA11, APOOL, ARMC9, ATP2B3, ATP6V1C1, ATP6V1G2, ATXN2L, AVIL, AXIN1, B4GALT7, BAIAP2, BBS9, BCKDK, BCL2,
BMP3, BORCS6, BORCS8, BRCC3, BTBD7, BTC, C13ORF41, C8orf44, CADPS, CALD1, CAMK2B, CARD9, CASP4, CCDC33, CCDC71, CD4, CD40LG, CDC37, CDH9, CDK7, CEBPE, CHRNA9, CLN3, COPE, CORO7,
CPLX2, CRYGB, CSF2RA, CSPP1, CTDP1, CUL2, CYRIB, DCTN1, DDIT4, DIAPH2-AS1, DMC1, DMD, DNA2, DNAH6, DNAI1, DNAJA3, DNAJB12, DNAJC28, DUS4L, EIF5B, ELK4, EMC1, ENTPD7, ETV4, EXOC6B,
EYA3, F11R, FABP2, FAM149B1, FAM174B, FAM204A, FARSA, FBRS, FBXW10B, FGF18, FGF22, FKBP6, FMO6P, FOXN1, GABARAPL3, GCNT2, GGA1, GGA3, GMIP, GNAO1, GPER1, GPR135, GRK3, H2BC11, H2BC13,
H2BC15, H4C4, HAB1, HEMK2, HR, HTR6, IFT46, IKBKE, IL17A, IL3, INKA2, INO80B, IQCC, IQCK, IRAK4, KALRN, KAT5, KAT8, KCNA10, KCNA4, KCNC2, KCNK7, KDELR3, KLHL4, KPNA6,
KRTAP5-9, LINC00474, LINC01565, LMO7, LOC202181, LOC79999, LONRF3, LTK, LYRM2, LZTR1, MAPRE3, MCAT, MCFD2, MCOLN1, MED8, METTL25B, METTL2B, MFGE8, MGAT5, MINDY2, MKS1, MMP14, MPI, MPPED1, MR1,
MROH9, MRPS11, MRPS12, MSH3, MTMR10, MTNR1B, MTOR, N4BP2L2-IT2, NAA80, NDUFA7, NDUFAF5, NEK1, NFATC2IP, NMT1, NOD1, NOL12, NOX5, NPHP4, NPRL2, NUDT13, NUDT7, OR3A2, OTUD4, OXCT1, PABPN1,
PACS2, PAFAH1B2, PAGR1, PAX9, PCDH1, PCDH7, PEX13, PHEX, PHF24, PIK3CB, PKNOX1, PLEKHM2, PLK3, POFUT2, POLG, PPARD, PPIP5K1, PRELID3A, PRKAA2, PRKAG1, PRKCD, PROS1, PTAFR, PYCR3, QSER1,
RAB27A, RABEP2, RAD51B, RANGAP1, RASAL2, RASGRF1, RAVER2, RBM26, RBM48, RCE1, RECQL5, RFXAP, RGS6, RIN3, RINT1, RNASEL, RNFT1, RPA4, RRN3P1, RTL10, RUFY3, RUNX1, SARDH, SCFD1, SCN7A,
SEC24D, SENP3, SIGLEC8, SKIL, SLC19A4P, SLC24A1, SLC25A21, SLC35F5, SMARCD2, SMIM2, SMURF1, SNAPC5, SNHG20, SNTB1, SP100, SPTBN5, SRCAP, SRP72, SRRT, SRSF10, STAG3L4, STAM2, STYK1, SULT1A2, SULT1E1,
SUPT20H, TACR1, TACR2, TADA2A, TAOK2, TAS2R13, TBCD, TELO2, TGDS, TIGD6, TIMM44, TIMM50, TIMM8A, TINF2, TMC7, TMEM151B, TMEM212, TMEM254, TOM1, TPSD1, TRIP11, TRMT2A, TRMT61A, TRPC7, TTC39A,
TUBA8, TUBB7P, UBE4B, ULBP1, UROD, USP2, VENTX, VPS13D, VPS50, VPS53, WDR25, WHR1, WNT8B, XCR1, XIAP, YIF1B, ZBTB48, ZBTB7C, ZFPL1, ZKSCAN3, ZMIZ2, ZNF362, ZNF529, ZNF629, ZNF646

Down-regulated or lower (300):
H4C7, STK38, MAST2, MYT1, MLLT3, TAL1, CEACAM21, RUSC2, CAPN10, PDE6A, VIPR2, PAX1, GNRH2, EIF4EBP2, GYPE, PSG11, ATMIN, CRB1, EEF1A2, DDR1-DT, DLK2, POLL, PRKD2, HTR3B, HPSE2,
AZGP1P1, GTPBP10, AFAP1, NPDC1, TNXB, ARR3, HABP4, HCN4, CNTFR, RPS4X, SP2, PCDHB13, VPS13A, GJA9, PDC, RAB28, GRIA4, DELEC1, SQSTM1, GUCA1B, POM121L2, INSRR, COQ8B, TUB, GPR137,
ELP6, KIR2DS2, SLC5A7, KCNH4, SORCS3, CDX4, LENEP, TEX13B, PAX7, DAB1, RPS10, MMP27, KRT84, SMAD9, SNAI1, ADRA1A, CTNNA3, TMSB4Y, GDNF, ZNF208, ST8SIA3, ZNRF4, SHH, SYNGR4, DIAPH1,
YES1, USH2A, MYO15A, HTR7, OXT, FOXD2, XKR8, TPT1, MASP2, CIZ1, MAGEL2, TBL1Y, RRP1B, TNKS, SNX27, CPLANE2, HAP1, SPTBN4, BICDL1, HDGFL3, ATF7, GALR3, RPL27, TXN, NUP88,
RPS6, PCDHB12, CACNA1G, CACNG5, RAMP2, PGAM1, ADM2, TRIM46, TSPO2, FKBP4, PPP1R37, RASA3, RPL30, LOC100130741, TMOD2, CDKN2A-AS1, NTN3, BPY2, H3-4, RS1, FAU, AVPR2, GRIN2B, PRDM11, IRGC,
DCAKD, RBM19, PHLPP2, FBXO46, RPL26, SCN5A, SLC25A30, CCDC57, SPIDR, GPR173, NUP214, ZNF174, PAPPA2, DTX3, PHAF1, LCOR, KIAA1661, HOXD9, C22orf31, KISS1, HLA-DOA, SLC7A4, KIR2DS5, TTC21B, ASIP,
RGSL1, HOXA2, CHRND, OR3A1, PPARA, LRIT1, S1PR5, TRAF2, AGPAT4, BFSP2, LRRC3, B4GALNT1, FGF3, HRH3, ADAM18, POLR2A, KCNQ4, LLPH, MCL1, SLC22A14, FGFR1, RGS3, BTF3, MCF2, MAPK4,
DHRS7, KLHL35, RPL7, CACNA1E, AVPR1B, FOXE3, GARNL3, MCF2L2, DUSP7, UMPS, MYCT1, ADRA1D, HEYL, ADAMTS13, CRYGA, RPS20, FLRT1, PCDHA10, FN3K, WRNIP1, BLTP1, TSPY1, MMP16, B3GNT4, PLA2G6,
JAK3, KIR2DL2, NOVA1, GPR25, COLQ, SLC5A5, GEMIN7, MTHFSD, SPAG11A, BTRC, PKNOX2, EPB41, CERNA1, EFR3B, PSPN, GMEB1, RPL37, ODAD2, GNRH1, AANAT, TNR, DLGAP1, NCR1, MLN, PRM1,
OR2B2, MAGOH2P, EDN1, LRTM1, RPS3A, DGCR6L, PDE7B, SLC12A4, MOB4, GUCY2D, C22orf46P, ADAM20, NPY6RP, FSTL4, PCDHA2, SYT12, LRRN2, PVT1, LOC100129648, LY6G6E, RNF8, URB2, SEC14L3, TP53AIP1, CEACAM4,
FGF6, ZNF292, CRHR2, KXD1, SLC22A17, PLSCR2, RXFP3, ABCC8, CASP10, ESRRB, LPAL2, PIWIL2, KIR3DL3, KNL1, SCLY, KIF25-AS1, CYLC1, INO80D, ALX4, SYPL1, HPS6, ACVR1B, ZNF821, ZNF343, PCDHGC3,
ZNF471, ZNF205-AS1, PFKFB1, GRIN1, UCP1, DOC2B, FAM120C, HYDIN, QPCTL, GJA5, TYMS, LOXL3, LMAN2, VAMP4, KCNH1, ERC2-IT1, DISC1, OPRK1, OR10H2, CACNA1F, ZNF79, ZNF493, CRACDL, TEX28, YY1
